# cinchonidine

Organism: Homo sapiens
Source: DSigDB
Evidence: expression signature from Connectivity Map microarrays

Down in MCF7 cells (2):
ALAS1, TFRC

Up in MCF7 cells (1):
- HMOX1 (heme oxygenase 1)

Down in PC3 cells (2):
- ALAS1 (5'-aminolevulinate synthase 1)
- TFRC (transferrin receptor)

Up in PC3 cells (1):
HMOX1
